CPC001 PC3 24H-clobetasol propionate-10.0
Homo sapiens, Enrichr library LINCS L1000 Chem Pert

Set type: genes differentially expressed after treatment with a drug or compound
Resource: https://clue.io/

Up-regulated or higher (5):
DNAJC4 IFT74 AASS KAT7 ADH5

Down-regulated or lower (7):
- ABCA5 (ATP binding cassette subfamily A member 5)
- ABCA6 (ATP binding cassette subfamily A member 6)
- ATF1 (activating transcription factor 1)
- CCND1 (cyclin D1)
- CDK10 (cyclin dependent kinase 10)
- HNRNPH3 (heterogeneous nuclear ribonucleoprotein H3)
- MTMR7 (myotubularin related protein 7)
